Gene set: CPC006 LOVO 6H-BRD-K57080016-80.0
Species: Homo sapiens
Database: Enrichr library LINCS L1000 Chem Pert
Set type: genes differentially expressed after treatment with a drug or compound
Resource: https://clue.io/

Up-regulated or higher (66):
VCAM1, GNL3L, PYGL, ACO2, CADM4, EBP, RTN3, DPM3, CUL5, CBLL1, PMS2P1, EDA, LSM14A, RNF19A, NRXN3, ABHD2, ADGRG1, C6orf62, BIN3-IT1, MARS1, ABR, HIGD2A, AK2, POLD4, ABI2,
GINS2, ENPP1, CCKBR, HLA-DRA, CALM1, ZKSCAN5, BRD3OS, RPAIN, PPP1R14D, IGF2R, APMAP, MRPS2, CDC25B, CD7, PLEKHH3, CSN1S1, SASH3, AFF1, ACD, ERG28, GOLGA1, EPB41L1, CLEC4A, CREB3L1, CD33,
FTSJ1, ZWILCH, SCYL3, HAVCR1, ERC2-IT1, PTK2B, L1CAM, XK, ARID5B, TMEM230, RPL28, APOBEC3G, CDC14B, ADGRE5, DTNA, TM4SF1

Down-regulated or lower (69):
- AASS (aminoadipate-semialdehyde synthase)
- ABHD2 (abhydrolase domain containing 2, acylglycerol lipase)
- AIF1 (allograft inflammatory factor 1)
- AKR1C1 (aldo-keto reductase family 1 member C1)
- ALX3 (ALX homeobox 3)
- AMACR (alpha-methylacyl-CoA racemase)
- AMT (aminomethyltransferase)
- AMZ2 (archaelysin family metallopeptidase 2)
- AQP1 (aquaporin 1 (Colton blood group))
- ARF1 (ARF GTPase 1)
- ARHGAP35 (Rho GTPase activating protein 35)
- ASMT (acetylserotonin O-methyltransferase)
- ATP2B4 (ATPase plasma membrane Ca2+ transporting 4)
- ATP2C1 (ATPase secretory pathway Ca2+ transporting 1)
- ATP6V0C (ATPase H+ transporting V0 subunit c)
- ATXN7L1 (ataxin 7 like 1)
- AURKA (aurora kinase A)
- BAG3 (BAG cochaperone 3)
- BAHCC1 (BAH domain and coiled-coil containing 1)
- BBIP1 (BBSome interacting protein 1)
- BCAT1 (branched chain amino acid transaminase 1)
- BHLHE40 (basic helix-loop-helix family member e40)
- CA4 (carbonic anhydrase 4)
- CARMIL1 (capping protein regulator and myosin 1 linker 1)
- CD4 (CD4 molecule)
- CDC40 (cell division cycle 40)
- CENPS (centromere protein S)
- CHMP6 (charged multivesicular body protein 6)
- CHRD (chordin)
- COBLL1 (cordon-bleu WH2 repeat protein like 1)
- CTTN (cortactin)
- DDIT4 (DNA damage inducible transcript 4)
- DEPDC5 (DEP domain containing 5, GATOR1 subcomplex subunit)
- DNMT1 (DNA methyltransferase 1)
- DPP6 (dipeptidyl peptidase like 6)
- EED (embryonic ectoderm development)
- EIF4E2 (eukaryotic translation initiation factor 4E family member 2)
- FAM149B1 (family with sequence similarity 149 member B1)
- FAM153A (family with sequence similarity 153 member A)
- FBXO9 (F-box protein 9)
- FKBP4 (FKBP prolyl isomerase 4)
- FOXO1 (forkhead box O1)
- GABRE (gamma-aminobutyric acid type A receptor subunit epsilon)
- GABRQ (gamma-aminobutyric acid type A receptor subunit theta)
- GRIA3 (glutamate ionotropic receptor AMPA type subunit 3)
- H3C8 (H3 clustered histone 8)
- HDAC6 (histone deacetylase 6)
- HLA-DMA (major histocompatibility complex, class II, DM alpha)
- HLA-DRA (major histocompatibility complex, class II, DR alpha)
- HOXA10 (homeobox A10)
- HS3ST1 (heparan sulfate-glucosamine 3-sulfotransferase 1)
- IFT81 (intraflagellar transport 81)
- KCNJ12 (potassium inwardly rectifying channel subfamily J member 12)
- LEF1 (lymphoid enhancer binding factor 1)
- LINC01565 (long independently transcribed non-coding RNA 1565)
- MBD3 (methyl-CpG binding domain protein 3)
- MRPL19 (mitochondrial ribosomal protein L19)
- NCK2 (NCK adaptor protein 2)
- PDE4DIP (phosphodiesterase 4D interacting protein)
- PRKACA (protein kinase cAMP-activated catalytic subunit alpha)
- RAB11FIP2 (RAB11 family interacting protein 2)
- SESN1 (sestrin 1)
- SH3BP5 (SH3 domain binding protein 5)
- SINHCAF (SIN3-HDAC complex associated factor)
- SMNDC1 (survival motor neuron domain containing 1)
- TIMM9 (translocase of inner mitochondrial membrane 9)
- TNIP1 (TNFAIP3 interacting protein 1)
- URI1 (URI1 prefoldin like chaperone)
- VAT1 (vesicle amine transport 1)
